Vinblastine-0.3 mg/kg in Saline-Rat-Heart-3d
Rattus norvegicus, Enrichr library DrugMatrix

Set type: genes differentially expressed in rat or human cells and tissues after a compound
Resource: https://ntp.niehs.nih.gov/drugmatrix/

Up-regulated or higher (327):
Acaa2, Acadl, Acads, Acss2, Acta2, Actn2, Adam15, Adamts1, Adgre5, Akap17a, Alas1, Anapc5, Ankrd13c, Anxa1, Ap2m1, Apln, Arf5, Atf3, Atp1b1, Atp2b1, Atp5f1c, Atp5f1d, Bag1, Bckdhb, Bckdk,
Bmp1, Bola3, Bsg, Btf3, Btg2, Bzw1, Bzw2, C1qb, C1qc, Capg, Cav3, Cavin3, Ccdc141, Ccdc80, Ccn2, Ccni, Cd74, Cdkn1a, Cfl1, Chd4, Chmp5, Chmp6, Cic, Cidea, Cisd1,
Ckm, Clta, Clu, Cnn3, Col14a1, Col1a1, Col2a1, Col4a1, Col5a1, Col6a1, Col6a3, Cops4, Cops9, Cox6a2, Cox7b, Cpt1b, Cryab, Csrp1, Csrp3, Dcn, Depp1, Dhrs11, Dnpep, Dot1l, Dram2,
Dusp3, Dync1li2, Eef1b2, Eef2, Ehd2, Eif5b-ps1, Eln, Eml2, Enc1, Esam, Etfb, Fabp4, Fahd2a, Fam111a, Fam120a, Fam162a, Fblim1, Fh, Fhl1, Fitm2, Fth1, Fxr2, Fzd5, G0s2, Get4,
Gfpt2, Gmpr, Gnb1, Gpihbp1, Gpx3, Gsta2, H2az2, Hand1, Hcfc1r1, Hip1, Hk1, Hmgn1, Hrc, Hspa4, Hspb7, Hypk, Ibsp, Icam2, Ifngr1, Ifrd1, Igfbp5, Il2rg, Immt, Irf7, Itgb1bp2,
Itpa, Junb, Kank1, Kcnk3, Kdelr1, Kifc1, Klc1, Klf4, Lama4, Lamb1, Lamb2, Lamp1, Lamtor2, Larp4b, Ldha, Ldhal1, Ldhb, Lgals1, Lgals3, Lgals3bp, Lmcd1, Lmod2, LOC100910973, Loxl1, Lrp1,
Ltbp4, Lypla1, Lyve1, Mfn2, Mgp, Mif, Mki67, Mpnd, Mrpl17, Mrpl28, Mrpl32, Mrpl42, Mrpl45, Mrps12, Mrps14, Mrps15, Mrps16, Mrps35, Mvk, Mxd4, Mybpc3, Myh9, Myl3, Ncoa1, Ndufa3,
Ndufb10, Ndufb5, Ndufb7, Ndufb8, Ndufs6, Ndufs7, Ndufv2, Necap1, Nfib, Nid2, Nisch, Nlgn2, Nme2, Nop10, Nop53, Nptxr, Nrep, Nudt3, Oaf, Obscn, Pabir1, Pcolce, Pde2a, Pdia3, Pdlim1,
Pdlim3, Pdp1, Pecr, Per1, Perp, Pfdn1, Pfdn5, Phlda1, Phldb1, Pitpnb, Pitrm1, Pklr, Plbd2, Plcd1, Plcg1, Plec, Pmm2, Pmpca, Pop5, Popdc2, Postn, Pphln1, Prxl2b, Psenen, Psma5,
Psma6, Psmb4, Psmc1, Psmd2, Psmd3, Psme2, Ptgis, Pts, Pxmp2, Raly, Ramp2, Ran, Rarres2, Rbbp7, Rbis, Rcn3, RGD1309362, RGD1563521, Rnf19a, Rnf7, Rpl10, Rpl23, Rpl29, Rpl32, Rpl35a,
Rpl6, Rps10, Rps11, Rps20, Rps6, Rps7-ps20, Rps8, Rpsa, Rrbp1, S100a13, S100a16, S100a4, Samd9, Scn1b, Selenof, Selenom, Serping1, Serpinh1, Sh3bgrl3, Sik1, Slc25a25, Son, Sparc, Spop, Srrm2,
Stat3, Stmn1, Strn4, Sugp2, Swi5, Tagln, Tagln2, Tfam, Tgm2, Timm8a1, Timp2, Tln1, Tmem176a, Tmem222, Tmem256, Tmod3, Tnfaip1, Tnfrsf12a, Tnni3, Tnnt2, Tob2, Tpm1, Tpm2, Trappc1, Trex1,
Trim72, Trir, Tspan3, Tuba1b, Tubb4b, Tubb5, Txn1, Txndc15, Tyrobp, Uba2, Ube2l6, Ubxn6, Ucp2, Usf2, Usp5, Vamp5, Vegfa, Vegfb, Vim, Vwf, Wbp1l, Wdr1, Wdr18, Xab2, Xirp1,
Ythdf1, Zfp638

Down-regulated or lower (273):
Abcb6, Acad8, Acadvl, Acat1, Acox1, Acsl1, Acta1, Adprhl1, Akr1b1, Akt1, Alas2, Aldh6a1, Anp32a, Araf, Arhgap21, Arid2, Asic3, Atad1, Atp5f1a, Atp5mc1, Atp5mc2, Atp5mc3, Atp5po, Babam2, Bag3,
Banf1, Bcas2, Bpgm, Bri3, Btbd1, C17h6orf62-ps1, C1h11orf58, C1qbp, C20h6orf136, Calm2, Canx, Casq2, Cavin1, Ccl5, Ccng1, Cd36, Cd48, Cdv3l1, Chchd3, Ciapin1, Clpp, Coa5, Col4a5, Coq10a, Cox10,
Cox14, Cox17, Cox5a, Cox8b, Cpeb4, Cs, Csde1, Cycs, Ddx1, Ddx6, Dek, Dennd2b, Dhrs7c, Dlat, Dmac1, Dsp, Dstn, Dusp7, Egln1, Ehd1, Fam174a, Fech, Fermt2, Fhl2, Fos,
Gadd45a, Gclm, Gdi2, Gfm1, Gja1, Gnao1, Golga7, Gpc1, Hacd1, Hadhb, Hfe, Hikeshi, Hipk1, Hnrnpm, Hopx, Hprt1, Hrg, Hspa5, Hspa8, Hspb6, Id1, Id3, Idh3g, Il16, Inpp5a,
Ints13, Irf2bpl, Itm2c, Jade1, Jam2, Kansl2, Kat2b, Kdm5b, Kgd4, Khk, Kmt2b, Lamtor1, Lamtor3, Lhfpl6, Lix1l, LOC120101643, LOC690109, Lsm14a, Lypla2, Maf1, Mat2b, Mavs, Mbd3, Mccc1, Mcee,
Mcrip2, Mdh1, Mdh2, Mef2a, Mims1, Mlip, Mpc1, Mrfap1, Mrpl15, Mrps9, Mtch2, Mtus1, Mylk3, Ndfip1, Ndufa5, Ndufaf8, Ndufb11, Ndufs2, Nedd4, Nek7, Nexn, Ngdn, Nnt, Npm1, Nr0b2,
Palm2akap2, Pcca, Pccb, Pcmtd2, Pcsk7, Penk, Pgk1, Phb2, Pkig, Pla2g5, Plekhb2, Pln, Pmp22, Pnpla2, Pnrc1, Pnrc2, Poglut3, Pole4, Polr2c, Ppp1cc, Ppp1r18, Ppp1r9b, Ppp2r1b, Prdx1, Prdx2,
Prph, Prps1, Prr14, Psma1, Psmc2, Psmd11, Rabl6, Rbpms, Rbpms2, Rcan2, Rd3l, Retreg1, RGD1561181, Rhoa, Rhot1, Rmnd5a, Rpl12, Rpp30, Rps15, Rps17, Rps3a, Rraga, RT1-Da, S100a9, Sar1b,
Schip1, Scn7a, Sdcbp, Sdhb, Sdhd, Selenop, Serf2, Sert1, Sgcb, Sh3bgr, Slain2, Slc16a1, Slc25a3, Slc25a30, Slc25a4, Slc38a2, Sln, Slpi, Smad5, Smim7, Smpd1, Snapin, Snn, Snw1, Sod2,
Sorbs1, Sorbs2, Sox18, Sptbn1, Srd5a3, Srsf11, Srsf5, Suclg1, Dst, Sypl1, Tacr1, Tbca, Tcea3, Tcp1, Tfrc, Thada, Timm17a, Timm21, Timm23, Tjp1, Tle5, Tmed2, Tmem134, Tmem38a, Tmem65,
Tns1, Tomm22, Tpd52l1, Tpm4, Trak2, Tsen34, Tspan12, Txnip, Ube2b, Ubl3, Ugp2, Uqcc2, Uqcrc2, Uqcrh, Usp14, Vdac2, Vdac3, Vezf1, Vps25, Wls, Ythdf3, Zbtb7a, Zfp36l1
